Gene list: Hypophysectomized Pulse Hormone Gh GSE93379 1
Species: Mus musculus
Database: Enrichr library RNAseq Automatic GEO Signatures Mouse
Study: GSE93379
Set type: genes differentially expressed between conditions of a GEO RNA-seq study

Up-regulated or higher (250):
1110059G10Rik, 2210418O10Rik, 4930453N24Rik, Aacs, Aasdhppt, Acbd3, Acot3, Acsl1, Acsl4, Acsm5, Actr3-ps, Acvr2a, Adamts15, Adap2, Adipor2, ADSS, Ahctf1, Alg11, Amn1, Angel2, Arl1, Arl5a, Armc1, Atad1, Atp13a3,
Atp2a2, B3galt1, BC025446, Brix1, Cacul1, Cacybp, Capza1-ps1, Ccnc, Ccnt1, Cd200r3, Cdc27, Cdc50a, Cep78, Cept1, Ces2b, Cfh, Cfhr2, Cfhr4, Chm, Chml, Chordc1, Cish, Clcn3, Clock, Cmah,
Coq10b, CR974586.6, D630039A03Rik, Dck, Dcun1d1, Dennd2b, Deptor, Dhrs9, Dimt1, Dnaja1, Dnajc25, Dnm1l, Dram2, E2f8, Eif2ak2, Elovl6, Esf1, Fam133b, Fam76b, Fitm2, Fmo2, Foxa1, Foxa2, Fubp1, G2e3,
Gk, Gm14048, Gm14296, Gm14324, Gm14326, Gm14387, Gm14403, Gm14418, Gm14421, Gm16363, GM21833, Gm28661, Gm29609, Gm37102, Gm42927, Gm4631, Gm4925, Gm9892, Gnpda2, Gstcd, Gtpbp4, Hacl1, Homer1, Hsd17b7, Hsd3b1,
Hsp90aa1, Hyal1, Igf1, Ikzf5, Ildr2, Ipp, Katnbl1, Kbtbd8, Kctd6, Kdm5b, Keg1, Larp4, Larp4b, Lgalsl, Lifr, Lin7a, Lrat, Lrif1, Lrp2bp, Lrrc57, Mak16, Mal2, Mars2, Mbd1, Mbnl2,
Mob4, Mpv17l, mt-Atp8, mt-Nd4l, mt-Nd5, Mtpap, N4bp2l2, Naa16, Naf1, Nampt, Ndufaf4, Nfib, Nmrk1, Nras, Nrep, Nusap1, Onecut1, Or5au1, Orc4, Ormdl1, Pdik1l, Phf20l1, Phlda1, Phospho2, Pigw,
Pik3c2a, Plcxd2, Pnpla1, Polr3f, Ppig, Ppil4, Ppp2r2a, Ppp4r2, Ppp4r3a, Prl8a1, Prps1, Ptges3, Ptpn2, Ranbp9, Rbbp9, Rbm12, Resf1, Rlf, Rlim, Rnf2, RP23-281F13.1, Rpl17-ps8, Rps6kb1, Rras2, Rrn3,
Rspry1, Sav1, Ski, Slc10a2, Slc12a2, Slc16a1, Slc16a5, Slc17a2, Slc22a30, Slc35d1, Socs2, Sowahb, Spink1, Srsf10, Srsf3, Stard4, Strn3, Swt1, Synj2bp, Tab3, Taf1d, Tcaim, Tdp2, Tfb2m, Tgoln1,
Tiam1, Tlcd4, Tm9sf2, Tm9sf3, Tmed5, Tmem125, Tmem33, Tmod3, Tmx4, Togaram1, Tomm70a, Tpp2, Tra2b, Trim13, Trnt1, Ttc14, Twf1, U2surp, Ube2v2, Ube2w, Ugt2b34, Usp1, Utp14b, Vamp7, Vma21,
Wdr75, Yae1d1, Yod1, Ythdf3, Zbtb6, Zfp1003, Zfp113, Zfp260, Zfp266, Zfp326, Zfp568, Zfp595, Zfp599, Zfp617, Zfp654, Zfp655, Zfp68, Zfp729a, Zfp729b, Zfp758, Zfp809, Zfp872, Zfp968, Zfp970, Zfr

Down-regulated or lower (250):
Src Tmem25 Tmem106a Ier5 Epha1 D930048N14Rik Dok5 Mafg Smim1 Cnn2 GM20503 Znrf1 Ier3 Ifrd2 Grb7 H2-Q6 Sox18 Egln2 Wnt2 Nyap1 Zfp524 Gtpbp6 Gem Sec61bl Atosb
Arhgef40 Thra Exoc3l4 Mnt Plekhg3 H2-Q2 Zfp503 Gja4 Itga7 RP23-325D10.3 Hyi Igfbp1 Gmds Aif1 Gm4202 H2ac19 Gm12481 Des Rnd1 Tmem200b Tmc6 Prkcd Ttll2 Plvap Arl4d
Fos Fbxl8 Pstpip1 Dhps Cyp2g1 Tymp Zbtb48 Sco2 Fbxw9 Nr1d1 Dmwd CAAA01147332.1 Arhgap45 Tmem98 Gm10177 Fam20c Stbd1 Slc15a5 AI413582 Cebpb Rnpepl1 Bckdha Tsc22d4 Tap2 Srebf1
St3gal3 Erf Marcksl1 Hmox1 Cxcl10 Mup17 Coro1a Siva1 Hamp2 Mup18 Mknk2 Agfg2 Igfbp2 Tbc1d17 Slc13a2 Tbc1d10a Wdr81 Sap30l Orm3 Cyp2a4 Slc25a22 Acaa1a N4bp3 Tfeb Cdpf1
B4galnt1 Gm14308 Igsf8 Llgl2 Csrnp1 Pck1 Rac2 Dtnbp1 Triobp Vat1 Tmem184a Alad Pip5k1c Gm9843 Plscr3 Mcf2l Gtf2ird1 Shf Lrrc25 Ccdc61 Gm10420 Rasl11b Adcy7 Wfdc2 B930094E09Rik
Gm12918 Zbtb47 H2-T11-ps Mup15 Cntrob Adamts7 Nagpa Dapk2 Cyp4a31 S1pr5 Sox12 Tat Gm7536 Chst13 Osgin1 Rbp1 Lcp2 Tmem51 Smad6 Zfpm1 Mgmt Agap3 Trp53i13 Dbp Mcm5
Nfkbia Ppp1r16a Exosc5 Efna1 Card10 Plcg2 2810025M15Rik Dennd3 Dusp6 Dab2ip Rtl8b Rps15a-ps7 Oaf Sik1 Ackr5 Bmf Vegfd Fignl2 Plekhg5 Eva1a Sbsn Elovl3 Mup9 Snx8 Nfkbil1
Mup12 Cdkn1c 1700056E22Rik Hcar2 Ubb-ps Lrrc45 Gnat1 Rnf43 Pik3r2 BC089597 Zfp36 Apol7b Hcls1 Gdf15 Mbp Ephb4 Zfp821 Nr4a1 Sult5a1 Trim47 Rabep2 Phlda3 Cand2 Rgs16 Gm12350
Fbxw4 Rara Arhgef16 Tkt Pxn H2-D1 Cep131 Fcer2a Mup-ps15 Zfp523 Wdtc1 Cxcl13 Tnfaip8l2 Gadd45b Pde6c Gja5 Rcl1 Smdt1 Hand2 Calhm6 Pafah1b3 Aldh4a1 Ctc1 Dgkz Dusp1
Mup14 Bbc3 H2af-ps2 C2cd4d Ap3s1-ps1 Cdc42ep4 Esrra Depp1 Flot2 Zscan2 Mib2 Mup19 Pwwp3a Slc8b1 Arf5 Vim Fance Gpihbp1 Tnfaip3 Igha Mup7 Rarg A1bg Ppp1r3g Nlrx1
